Organism: Mus musculus
Source: Enrichr library RNAseq Automatic GEO Signatures Mouse
Set type: genes differentially expressed between conditions of a GEO RNA-seq study

Up-regulated or higher (250):
Tubb6, Pmaip1, Ifi204, Ctsd, Tnfrsf1b, Ppef1, Irf8, Rac2, Lgals1, Itga7, Itgb5, Samsn1, Abi3, IL1F9, Srxn1, Ifi30, Jun, C1qc, Fcgr2b, H2-Oa, Ikzf1, Itgax, Cd63, Srpx2, Krt16,
Oasl2, Pirt, Akr1b8, B2m, Pik3r5, Ly86, Fam111a, Agtpbp1, Sertm1, Ptprc, Cd24a, Il21r, Palld, Pld4, Gna14, Slc1a7, F2rl1, C4b, Lrrc3, Stat3, Tubb3, Aif1, Laptm5, Cd52, Grn,
Arhgap28, Cdkn2b, Lcp2, Gvin3, Sox11, Abca1, Tagln2, Anxa10, C3ar1, Ctsz, Myadm, Uox, Socs3, Coch, Gldn, Anxa2, Treml2, Fads3, Fcgr1, Ccl2, Inpp5d, Tes, Tlr13, Lgals3, Gpr151,
Lag3, Crem, Apobec3, Fgd2, Oas1c, Ccl7, Sla, Glis3, Serpina3n, Il13ra1, Plek, Cd44, Mpeg1, Unc93b1, H2-T22, Gal, Cryba2, Atf3, Clic1, Itgam, Fcgr4, Tmc5, Sfrp1, Spint1, Itgb1,
Cbfb, Kcnk6, Was, Myo1f, Tapbp, Prokr2, C1qa, Spi1, Gfra1, B4galt1, Ctss, Hck, P2ry12, Sema6a, Selplg, Blnk, Epsti1, Lyn, Gadd45a, Hk2, Csf2rb, Niban2, Cd37, Stmn2, Tnfaip8l2,
Psmb8, Fcgr3, Slfn8, Cdhr1, Cd180, Cd33, Slc6a19, Ano6, Tmem119, Stat2, Oasl1, Tubb2b, Cd300c2, Parp3, Adam8, Tnfrsf1a, Fgf3, Gpr149, Scn9a, Gm7361, Nckap1l, Pycard, Ifi209, Pde6b, Capn3,
Irf7, Mchr1, Fcer1g, Ctsb, Arpc1b, Ifi27, Casp3, Tmem43, Cyth4, Rprm, Akap12, Npy, Rasgrf2, Liph, Il17ra, Gap43, Serpinb1a, Csf1r, Hcls1, Chl1, Avpr1a, Irf5, Hexb, Loxl2, Acvr1,
Tnfrsf8, Cd86, Apol9a, Lat2, Krt17, Tent5c, Ret, Cd68, Mmp16, Rasal3, Arhgap30, Ly6e, Parvg, S100a11, Slc7a7, Rnf19b, Igsf6, Il4ra, Itgb2, Ncf1, Trim12c, C1qb, Trem2, Hspb1, Csf1,
Cyp1b1, Rcan1, Tyrobp, Timp1, Xdh, Slfn2, Tspo, Lgals3bp, Slc15a3, Vav1, Hpgds, Arhgdib, Tlr1, Gm6548, Csf3r, Golm1, Adgrd1, Ccl9, Fermt3, Nup93, Csf2rb2, Fst, Ifi27l2a, Sbno2, Slfn9,
H2-D1, Dock2, Uck2, Ano7, Ptpn6, Cd53, S100a10, Hvcn1, Olfml3, Map3k20, Ecel1, Siglech, Bin2, Ppp1r18, Pi15, Wfs1, Coxfa4l3, Xaf1, Sprr1a, Sdc1, Angptl2, Procr, Arhgap45, Bst2, Gpr84

Down-regulated or lower (250):
Abtb3, Ache, Acly, Acvr1b, Adat1, Adcy5, Adcy6, Adgra1, Adgrb3, Adgrg2, Adra1d, Ak5, Amacr, Ampd2, Angel1, Ankrd42, Ankrd50, Ankrd6, Anxa4, Arhgap20, Asap2, Atg13, Atp1a1, Atp8b2, Atxn7l3,
AW209491, AW551984, Axin2, Bag2, BC034090, Bcl6, Bmyc, Ca7, Cabp7, Cacna1g, Cacna1h, Cacng5, Caln1, Camkk1, Cap2, Ccdc159, Ccdc184, Ccdc88c, Cdh22, Cers1, Cfap100, Chat, Chodl, Chrd, Chrna7,
Chsy3, Cidea, Clpb, Cntn6, Cobl, Col23a1, Col5a1, Cpa4, Cpne4, D630003M21Rik, Dab2ip, Dcbld1, Dgkk, Dkk3, Dlg4, Dnah1, Dnaja4, Dstyk, E2f6, Efna3, Egf, Egln3, Epha4, Ephb6, Fbxl16,
Fbxo31, Fgf1, Foxf2, Foxo6, Frmpd1, Fsd1, Fstl1, Fv1, Fxr2, Gem, Gfod1, Ghsr, Gjd2, Gm14017, Gm16042, Gm4787, Gnb3, Gne, Gng4, Gpr135, Gpr139, Gpr83, Gprasp2, Grhl3, Grin3b,
Hapln3, Hcn3, Hdhd2, Hebp2, Htr2a, Htr3a, Htr5a, Igsf21, Igsf9, Irag1, Isoc1, Kcnb1, Kcnc4, Kcng4, Kcnh2, Kcnj12, Kcnj14, Kcnk3, Kcnn3, Klhl22, Klrg2, Ky, Lancl3, Ldoc1, Lgi3,
Lhfpl5, Lhx4, Lingo2, Lnx1, Loxl4, Lrrc14, Lsm11, Lypd1, Lyrm9, Magix, Map2k4, Map3k12, Map4k2, Map4k3, Marchf11, Mc5r, Mgat3, Mmp9, Mpdz, Mrps2, Myh6, Myo15a, Ndrg3, Nefl, Nell1,
Nell2, Nprl3, Nrg1, Nrg2, Nrip2, Ntn4, Nup42, Oprl1, Osbpl10, Pabpc1l2b, Pacrg, Pak6, Parm1, Pcdh20, Pcdhgb7, Pck2, Pcp4l1, Pde4a, Pde8b, Pdgfd, Peli3, Phactr1, Pim2, Plch1, Plxdc1,
Pnma8a, Ppm1e, Ppp1r26, Ppp1r3f, Prss12, Tns1, Rab36, Rab3b, Ralgapa2, Rassf8, Rerg, Rgs6, Rgs9, Rimkla, Ripor2, Rnf112, Rnf145, Rnf32, Rph3a, Rspo2, Rxra, Scx, Sec16b, Sema3a, Sertad4b,
Sh3bgr, Sh3gl2, Shisal1, Siae, Slc10a4, Slc12a5, Slc18a3, Slc29a4, Slc35f3, Slc45a4, Slc5a7, Slc9a5, Slit3, Sorcs3, Sorl1, Spata2, Spry1, Srpx, Stk32a, Susd4, Syn2, Syndig1, Syndig1l, Tacr1, Tapt1,
Tenm2, Tenm3, Tert, Tesc, Tmcc2, Tmed4, Tmem196, Tmem200c, Tmem255a, Tnfaip8l3, Tnfrsf12a, Tnk2, Lcp1, Tpd52l1, Trim58, Tspyl3, Ttc7b, Unkl, Uts2b, Vamp1, Vat1l, Vdr, Vipr2, Zbed6, Zcchc12

Gene set: Comprises Context-Dependent Random Clonal GSE79252 1
Study: GSE79252
